Organism: Homo sapiens
Source: Harmonizome dataset Tahoe Therapeutics Tahoe 100M Perturbation Atlas
Set type: drug perturbation
Association: gene-drug perturbation associations by differential expression of gene following drug perturbation
Measurement: gene expression by RNA-seq

Increased expression (100):
SLIT2 RPS6 NEBL RPS2 PABPC1 ARHGAP32 TENM3 ZNF608 JMJD1C MLLT10 TOX RPL11 COL5A2 NR4A3 CADM2 HSPA8 EEF2 CELF2 BACH2 RPS8 EEF1A1 SYNE2 RPLP0 DST ZBTB20
NPM1 VMP1 SIK2 RPS3 NBEAL1 BCAS3 USP9X CENPF RPL37 RPS12 PCNX4 RPL17-C18orf32 RPL7 KTN1 GAPDH CUX1 RPL37A ERO1A SKIL RACK1 BMPR2 SEMA3D RPL13A CEP112 MKI67
RPS13 IMMP2L N4BP2L2 JARID2 OSBPL10 WLS ATF4 RPL26 RPL9 ACTG1 RPL12 RPLP1 ARID1B TOP2A AKAP9 BPTF RPL19 NR2F1 VPS13B ZSWIM6 RPS16 EIF3A ADGRG6 PMEPA1 NAP1L1
GOLGB1 RPL5 RPL31 HIVEP1 NFAT5 RPS18 RPS23 ARIH1 NACA BNC2 AHI1 ADNP RPS25 RPL28 SIK3 ASPM UBAP2 KMT2A TRIO FBXL7 TBL1X MATR3 TAF1D RPS17 RPS5

Decreased expression (100):
- GBE1 (1,4-alpha-glucan branching enzyme 1)
- UBC (ubiquitin C)
- HNRNPA2B1 (heterogeneous nuclear ribonucleoprotein A2/B1)
- NPAS3 (neuronal PAS domain protein 3)
- CTNNA3 (catenin alpha 3)
- HSPA5 (heat shock protein family A (Hsp70) member 5)
- TMSB10 (thymosin beta 10)
- RAD51B (RAD51 paralog B)
- ENO1 (enolase 1)
- HSPD1 (heat shock protein family D (Hsp60) member 1)
- SCD (stearoyl-CoA desaturase)
- STAT1 (signal transducer and activator of transcription 1)
- RAP1B (RAP1B, member of RAS oncogene family)
- SMYD3 (SET and MYND domain containing 3)
- CTNNA2 (catenin alpha 2)
- RPS27A (ribosomal protein S27a)
- PAN3 (poly(A) specific ribonuclease subunit PAN3)
- CALU (calumenin)
- RIGI (RNA sensor RIG-I)
- RBM25 (RNA binding motif protein 25)
- LDHA (lactate dehydrogenase A)
- STRN3 (striatin 3)
- WDR45B (WD repeat domain 45B)
- EIF4A1 (eukaryotic translation initiation factor 4A1)
- HMGB1 (high mobility group box 1)
- SLF1 (SMC5/6 complex localization factor 1)
- BLTP2 (bridge-like lipid transfer protein family member 2)
- XRCC5 (X-ray repair cross complementing 5)
- NUP58 (nucleoporin 58)
- TXNRD1 (thioredoxin reductase 1)
- KIAA1958 (KIAA1958)
- MYL12B (myosin light chain 12B)
- PGK1 (phosphoglycerate kinase 1)
- BIRC6 (baculoviral IAP repeat containing 6)
- UBE2E2 (ubiquitin conjugating enzyme E2 E2)
- OGA (O-GlcNAcase)
- P4HB (prolyl 4-hydroxylase subunit beta)
- PNPT1 (polyribonucleotide nucleotidyltransferase 1)
- RERE (arginine-glutamic acid dipeptide repeats)
- GARS1 (glycyl-tRNA synthetase 1)
- WDPCP (WD repeat containing planar cell polarity effector)
- PTBP2 (polypyrimidine tract binding protein 2)
- HILPDA (hypoxia inducible lipid droplet associated)
- HELZ (helicase with zinc finger)
- ZFP64 (ZFP64 zinc finger protein)
- TENM2 (teneurin transmembrane protein 2)
- EGLN1 (egl-9 family hypoxia inducible factor 1)
- VPS13A (vacuolar protein sorting 13 homolog A)
- PRKRIP1 (PRKR interacting protein 1)
- YBX1 (Y-box binding protein 1)
- PIAS2 (protein inhibitor of activated STAT 2)
- FASN (fatty acid synthase)
- DIDO1 (death inducer-obliterator 1)
- B2M (beta-2-microglobulin)
- HNRNPU (heterogeneous nuclear ribonucleoprotein U)
- CTNND1 (catenin delta 1)
- IFI6 (interferon alpha inducible protein 6)
- NBAS (NBAS subunit of NRZ tethering complex)
- UBE2G1 (ubiquitin conjugating enzyme E2 G1)
- RTN4 (reticulon 4)
- ZEB1 (zinc finger E-box binding homeobox 1)
- HACE1 (HECT domain and ankyrin repeat containing E3 ubiquitin protein ligase 1)
- GNPDA1 (glucosamine-6-phosphate deaminase 1)
- ANK2 (ankyrin 2)
- VDAC1 (voltage dependent anion channel 1)
- BTAF1 (B-TFIID TATA-box binding protein associated factor 1)
- SEC63 (SEC63 protein translocation regulator)
- ATRN (attractin)
- CCDC47 (coiled-coil domain containing 47)
- KDM4B (lysine demethylase 4B)
- RBM33 (RNA binding motif protein 33)
- MKLN1 (muskelin 1)
- ZNF292 (zinc finger protein 292)
- PDIA4 (protein disulfide isomerase family A member 4)
- CHSY1 (chondroitin sulfate synthase 1)
- BRWD3 (bromodomain and WD repeat domain containing 3)
- PTMA (prothymosin alpha)
- PRELID2 (PRELI domain containing 2)
- FAM168A (family with sequence similarity 168 member A)
- CCT8 (chaperonin containing TCP1 subunit 8)
- MSI2 (musashi RNA binding protein 2)
- GRID2 (glutamate ionotropic receptor delta type subunit 2)
- FAM162A (family with sequence similarity 162 member A)
- OLA1 (Obg like ATPase 1)
- MARS1 (methionyl-tRNA synthetase 1)
- UBR5 (ubiquitin protein ligase E3 component n-recognin 5)
- ZFAND3 (zinc finger AN1-type containing 3)
- TUBB (tubulin beta class I)
- CTNNA1 (catenin alpha 1)
- ACBD6 (acyl-CoA binding domain containing 6)
- SLC7A1 (solute carrier family 7 member 1)
- UBE2V1 (ubiquitin conjugating enzyme E2 V1)
- CABIN1 (calcineurin binding protein 1)
- SUPT5H (SPT5 homolog, DSIF elongation factor subunit)
- NARS1 (asparaginyl-tRNA synthetase 1)
- FDFT1 (farnesyl-diphosphate farnesyltransferase 1)
- PIK3C2A (phosphatidylinositol-4-phosphate 3-kinase catalytic subunit type 2 alpha)
- RNMT (RNA guanine-7 methyltransferase)
- DDX3X (DEAD-box helicase 3 X-linked)
- SALL4 (spalt like transcription factor 4)

Gene list: AZD-8055_C-33 A
AZD-8055 perturbation in C-33 A cell line (Tahoe Therapeutics)
